ENDOTHELIN
Homo sapiens, PTMsigDB

Category: sites that change under a drug in P100 assays

Proteins with sites that go up (114):
- ACLY (ATP citrate lyase): S455 up
- AFDN (afadin, adherens junction formation factor): S1107 up
- AKIRIN2 (akirin 2): S21 up
- AMOTL1 (angiomotin like 1): S269 up
- AMPD2 (adenosine monophosphate deaminase 2): S168 up
- ANAPC1 (anaphase promoting complex subunit 1): S688 up
- ARFGAP2 (ARF GTPase activating protein 2): S146 up
- ARFGEF3 (ARFGEF family member 3): S2061 up
- ATG2B (autophagy related 2B): S497 up
- BAZ1B (bromodomain adjacent to zinc finger domain 1B): S361 up
- BAZ2A (bromodomain adjacent to zinc finger domain 2A): S1397 up
- BBX (BBX high mobility group box domain containing): S243 up
- BCLAF1 (BCL2 associated transcription factor 1): S268 up
- CAAP1 (caspase activity and apoptosis inhibitor 1): S312 up
- CAP1 (cyclase associated actin cytoskeleton regulatory protein 1): S308 up
- CBX3 (chromobox 3): S176 up
- CD2AP (CD2 associated protein): S510 up
- CDCA3 (cell division cycle associated 3): S68 up
- CDK17 (cyclin dependent kinase 17): S180 up
- CDYL (chromodomain Y like): S149 up
- CLIP1 (CAP-Gly domain containing linker protein 1): S204 up
- CSNK2B (casein kinase 2 beta): S209 up
- CSPP1 (centrosome and spindle pole associated protein 1): S920 up
- CWC22 (CWC22 spliceosome associated protein): S829 up
- DMXL2 (Dmx like 2): S1857 up
- DNTTIP2 (deoxynucleotidyltransferase terminal interacting protein 2): S381 up
- DTNA (dystrobrevin alpha): S662 up
- DYNC1LI1 (dynein cytoplasmic 1 light intermediate chain 1): S510 up
- DYNC1LI2 (dynein cytoplasmic 1 light intermediate chain 2): S383 up
- EBAG9 (estrogen receptor binding site associated antigen 9): S36 up
- EDC4 (enhancer of mRNA decapping 4): S729 up; S844 up
- EEF2 (eukaryotic translation elongation factor 2): T57 up
- EHMT2 (euchromatic histone lysine methyltransferase 2): S197 up
- FOXN3 (forkhead box N3): S448 up
- GATAD2A (GATA zinc finger domain containing 2A): S546 up
- GOLGA4 (golgin A4): S71 up
- GON4L (gon-4 like): S1255 up
- H1-10 (H1.10 linker histone): S31 up
- HCFC1 (host cell factor C1): S1507 up
- HIRIP3 (HIRA interacting protein 3): S530 up
- HNRNPM (heterogeneous nuclear ribonucleoprotein M): S701 up
- HNRNPU (heterogeneous nuclear ribonucleoprotein U): S4 up
- HP1BP3 (heterochromatin protein 1 binding protein 3): T51 up
- IGF2R (insulin like growth factor 2 receptor): S2409 up
- INCENP (inner centromere protein): T292 up
- ITGB4 (integrin subunit beta 4): S1474 up
- JPT1 (Jupiter microtubule associated homolog 1): S87 up
- LEMD2 (LEM domain nuclear envelope protein 2): S499 up
- LMNA (lamin A/C): S628 up
- LMNB1 (lamin B1): S391 up; S23 up
- LUC7L2 (LUC7 like 2, pre-mRNA splicing factor): S347 up
- MAP7D1 (MAP7 domain containing 1): S399 up
- MARCKSL1 (MARCKS like 1): S36 up
- MCM6 (minichromosome maintenance complex component 6): S13 up
- MED26 (mediator complex subunit 26): S535 up
- MICAL3 (microtubule associated monooxygenase, calponin and LIM domain containing 3): S1649 up
- MTA1 (metastasis associated 1): T564 up
- MYL6 (myosin light chain 6): S57 up
- NAP1L1 (nucleosome assembly protein 1 like 1): S69 up
- NBN (nibrin): S343 up
- NCAPH (non-SMC condensin I complex subunit H): S81 up
- NEDD4L (NEDD4 like E3 ubiquitin protein ligase): S448 up
- NES (nestin): S325 up
- NFRKB (nuclear factor related to kappaB binding protein): S298 up
- NOC2L (NOC2 like nucleolar associated transcriptional repressor): S56 up
- NOM1 (nucleolar protein with MIF4G domain 1): S139 up
- NUCLEOLIN (nucleolin multifunctional protein): S619 up
- NUMA1 (nuclear mitotic apparatus protein 1): S1225 up
- PATJ (PATJ crumbs cell polarity complex component): T335 up
- PDS5B (PDS5 cohesin associated factor B): S1383 up
- PIKFYVE (phosphoinositide kinase, FYVE-type zinc finger containing): S1754 up
- PNISR (PNN interacting serine and arginine rich protein): S290 up
- PPHLN1 (periphilin 1): S92 up; S205 up
- PPIG (peptidylprolyl isomerase G): S687 up
- PPP1R35 (protein phosphatase 1 regulatory subunit 35): S52 up
- PROB1 (proline rich basic protein 1): S855 up
- PTGES3 (prostaglandin E synthase 3): S113 up
- PWP1 (PWP1 homolog, endonuclein): S50 up
- RALBP1 (ralA binding protein 1): S645 up
- RANBP2 (RAN binding protein 2): S788 up
- RASAL2 (RAS protein activator like 2): S928 up
- RBM15 (RNA binding motif protein 15): S128 up; S674 up; S765 up
- RBM26 (RNA binding motif protein 26): S127 up
- REPS1 (RALBP1 associated Eps domain containing 1): S537 up
- RGPD3 (RANBP2 like and GRIP domain containing 3): S789 up
- RNF20 (ring finger protein 20): S138 up
- RPLP0 (ribosomal protein lateral stalk subunit P0): S304 up
- RPLP1 (ribosomal protein lateral stalk subunit P1): S104 up
- SAFB2 (scaffold attachment factor B2): S444 up
- SELENON (selenoprotein N): S13 up
- SEPTIN9 (septin 9): S85 up
- SF3B2 (splicing factor 3b subunit 2): S309 up
- SH2D4A (SH2 domain containing 4A): S315 up
- SH3GL1 (SH3 domain containing GRB2 like 1, endophilin A2): S288 up
- SIN3A (SIN3 transcription regulator family member A): S860 up
- SMARCA5 (SNF2 related chromatin remodeling ATPase 5): S116 up
- SNUPN (snurportin 1): S350 up
- SPAG1 (sperm associated antigen 1): S423 up
- SREK1 (splicing regulatory glutamic acid and lysine rich protein 1): T363 up
- SRGAP2 (SLIT-ROBO Rho GTPase activating protein 2): S916 up
- SURF6 (surfeit 6): T229 up
- TCEAL3 (transcription elongation factor A like 3): S86 up
- TLE1 (TLE family member 1, transcriptional corepressor): S286 up
- TP53 (tumor protein p53): S315 up; S392 up
- TP53BP1 (tumor protein p53 binding protein 1): S1759 up
- TSC2 (TSC complex subunit 2): T1393 up
- UBAP2 (ubiquitin associated protein 2): S473 up
- UBAP2L (ubiquitin associated protein 2 like): S609 up
- UBTF (upstream binding transcription factor): S389 up
- USP24 (ubiquitin specific peptidase 24): S1299 up
- VEPH1 (ventricular zone expressed PH domain containing 1): S430 up
- WRNIP1 (WRN helicase interacting protein 1): S65 up
- ZC3H18 (zinc finger CCCH-type containing 18): S868 up; S487 up
- ZNF622 (zinc finger protein 622): S143 up

Proteins with sites that go down (67):
- ABI1 (abl interactor 1): S225 down
- ATAD2 (ATPase family AAA domain containing 2): S41 down
- ANLN (anillin, actin binding protein): S518 down
- SCYL2 (SCY1 like pseudokinase 2): S677 down
- SPTBN1 (spectrin beta, non-erythrocytic 1): S2102 down
- EXPH5 (exophilin 5): S1821 down
- SRRM1 (serine and arginine repetitive matrix 1): S638 down; S653 down; S874 down; S549 down
- SOX5 (SRY-box transcription factor 5): S439 down
- MKI67 (marker of proliferation Ki-67): T1193 down
- LARP7 (La ribonucleoprotein 7, transcriptional regulator): S261 down
- FOXK1 (forkhead box K1): S101 down
- HNRNPK (heterogeneous nuclear ribonucleoprotein K): S216 down
- TERF2IP (TERF2 interacting protein): S203 down
- PGM1 (phosphoglucomutase 1): S117 down
- ATRX (ATRX chromatin remodeler): S316 down
- TOP2A (DNA topoisomerase II alpha): S1525 down
- Q6ZTU2: S310 down
- GPRIN1 (G protein regulated inducer of neurite outgrowth 1): S75 down
- NPHP4 (nephrocystin 4): S142 down
- CCS (copper chaperone for superoxide dismutase): S267 down
- PTPRA (protein tyrosine phosphatase receptor type A): Y798 down
- TRA2B (transformer 2 beta homolog): T201 down
- PLEKHA5 (pleckstrin homology domain containing A5): S855 down
- RBM15B (RNA binding motif protein 15B): S562 down
- MATR3 (matrin 3): S188 down
- PBK (PDZ binding kinase): T9 down
- NUP160 (nucleoporin 160): S1157 down
- DSN1 (DSN1 component of MIS12 kinetochore complex): S58 down
- TXLNA (taxilin alpha): S515 down
- AAGAB (alpha and gamma adaptin binding protein): S310 down; S311 down
- NUMBL (NUMB like endocytic adaptor protein): S224 down
- PPP2R5D (protein phosphatase 2 regulatory subunit B'delta): S89 down
- USP36 (ubiquitin specific peptidase 36): S546 down
- ACSS2 (acyl-CoA synthetase short chain family member 2): S30 down
- PCYT1B (phosphate cytidylyltransferase 1B, choline): S315 down
- MINK1 (misshapen like kinase 1): S701 down
- WAC (WW domain containing adaptor with coiled-coil): T482 down
- TMPO (thymopoietin): S424 down
- CLASP1 (cytoplasmic linker associated protein 1): S646 down
- STK10 (serine/threonine kinase 10): T952 down
- UBE4B (ubiquitination factor E4B): S105 down
- LRRFIP1 (LRR binding FLII interacting protein 1): S16 down
- PARN (poly(A)-specific ribonuclease): S163 down
- TACC2 (transforming acidic coiled-coil containing protein 2): S2569 down
- CLASP2 (cytoplasmic linker associated protein 2): S596 down
- CCNT2 (cyclin T2): S480 down
- IRS1 (insulin receptor substrate 1): S629 down
- TTYH3 (tweety family member 3): S496 down
- LMO7 (LIM domain 7): S300 down
- RC3H2 (ring finger and CCCH-type domains 2): S808 down
- MYBBP1A (MYB binding protein 1a): S1163 down
- PLIN3 (perilipin 3): S241 down
- SETD2 (SET domain containing 2, histone lysine methyltransferase): S532 down
- DTL (denticleless E3 ubiquitin protein ligase adapter): T429 down
- TNIP1 (TNFAIP3 interacting protein 1): S442 down
- PCBP1 (poly(rC) binding protein 1): S264 down
- UNG (uracil DNA glycosylase): S14 down
- PPFIA1 (PPFI scaffold protein A1): S763 down
- A9Z1X7: S558 down; S560 down
- THRAP3 (thyroid hormone receptor associated protein 3): S408 down
- LRRFIP2 (LRR binding FLII interacting protein 2): S328 down
- DST (dystonin): S1382 down
- MPRIP (myosin phosphatase Rho interacting protein): T542 down
- ZC3HC1 (zinc finger C3HC-type containing 1): S395 down
- RAI1 (retinoic acid induced 1): S1164 down
- EIF5B (eukaryotic translation initiation factor 5B): S164 down
- PDLIM5 (PDZ and LIM domain 5): S111 down

Proteins with sites that go both ways (5):
- AHNAK (AHNAK nucleoprotein): S559 up; S135 down; S115 up
- CNOT12 (CCR4-NOT transcription complex subunit 12): S1652 up; S672 down
- NOLC1 (nucleolar and coiled-body phosphoprotein 1): S538 up; T610 down
- PLEC (plectin): S21 up; S4382 down
- SYNPO (synaptopodin): S804 up; S894 down
